Gene list: CPC001 VCAP 6H-danazol-10.0
Species: Homo sapiens
Database: Enrichr library LINCS L1000 Chem Pert
Set type: genes differentially expressed after treatment with a drug or compound
Resource: https://clue.io/

Up-regulated or higher (62):
- PGRMC1 (progesterone receptor membrane component 1)
- BCAP29 (B cell receptor associated protein 29)
- ITPR1 (inositol 1,4,5-trisphosphate receptor type 1)
- DHRS2 (dehydrogenase/reductase 2)
- PSMD9 (proteasome 26S subunit, non-ATPase 9)
- ATP11B (ATPase phospholipid transporting 11B (putative))
- ISOC1 (isochorismatase domain containing 1)
- PSMC6 (proteasome 26S subunit, ATPase 6)
- IQGAP1 (IQ motif containing GTPase activating protein 1)
- ABL1 (ABL proto-oncogene 1, non-receptor tyrosine kinase)
- CD8B (CD8 subunit beta)
- SIRT3 (sirtuin 3)
- DAP (death associated protein)
- ARID5B (AT-rich interaction domain 5B)
- DCTN5 (dynactin subunit 5)
- PRB1 (proline rich protein BstNI subfamily 1)
- ZNF83 (zinc finger protein 83)
- HADHA (hydroxyacyl-CoA dehydrogenase trifunctional multienzyme complex subunit alpha)
- KRT19P2 (keratin 19 pseudogene 2)
- CCL17 (C-C motif chemokine ligand 17)
- ICAM1 (intercellular adhesion molecule 1)
- TMEM267 (transmembrane protein 267)
- JPT2 (Jupiter microtubule associated homolog 2)
- CCR1 (C-C motif chemokine receptor 1)
- LOXL1 (lysyl oxidase like 1)
- PTPN12 (protein tyrosine phosphatase non-receptor type 12)
- H2AZ1 (H2A.Z variant histone 1)
- PPARG (peroxisome proliferator activated receptor gamma)
- ZNF821 (zinc finger protein 821)
- ABI2 (abl interactor 2)
- ZNF586 (zinc finger protein 586)
- MARS1 (methionyl-tRNA synthetase 1)
- HLA-F-AS1 (HLA-F antisense RNA 1)
- IFNA2 (interferon alpha 2)
- BTG3 (BTG anti-proliferation factor 3)
- ZC3H7B (zinc finger CCCH-type containing 7B)
- CPS1 (carbamoyl-phosphate synthase 1)
- STMN1 (stathmin 1)
- APBB2 (amyloid beta precursor protein binding family B member 2)
- CYTH1 (cytohesin 1)
- FRZB (frizzled related protein)
- USP14 (ubiquitin specific peptidase 14)
- FMO5 (flavin containing dimethylaniline monoxygenase 5)
- CLCNKB (chloride voltage-gated channel Kb)
- CFAP45 (cilia and flagella associated protein 45)
- SORBS3 (sorbin and SH3 domain containing 3)
- DTNA (dystrobrevin alpha)
- IPO9 (importin 9)
- AMDHD2 (amidohydrolase domain containing 2)
- PLS1 (plastin 1)
- GPR161 (G protein-coupled receptor 161)
- OR10J1 (olfactory receptor family 10 subfamily J member 1)
- PTK2B (protein tyrosine kinase 2 beta)
- LSM14A (LSM14A mRNA processing body assembly factor)
- PAK6 (p21 (RAC1) activated kinase 6)
- TRAPPC6A (trafficking protein particle complex subunit 6A)
- COPZ2 (coat protein complex I subunit zeta 2)
- APOE (apolipoprotein E)
- DDIT4 (DNA damage inducible transcript 4)
- HEXA (hexosaminidase subunit alpha)
- PCGF2 (polycomb group ring finger 2)
- CCDC144A (coiled-coil domain containing 144A)

Down-regulated or lower (46):
- POU3F2 (POU class 3 homeobox 2)
- SHB (SH2 domain containing adaptor protein B)
- IPO13 (importin 13)
- PKLR (pyruvate kinase L/R)
- CDKN2D (cyclin dependent kinase inhibitor 2D)
- ACOX1 (acyl-CoA oxidase 1)
- ARF1 (ARF GTPase 1)
- RPA1 (replication protein A1)
- AP1S1 (adaptor related protein complex 1 subunit sigma 1)
- PSMG1 (proteasome assembly chaperone 1)
- ATP8B2 (ATPase phospholipid transporting 8B2)
- REEP4 (receptor accessory protein 4)
- MACF1 (microtubule actin crosslinking factor 1)
- ANK2 (ankyrin 2)
- CTDSP1 (CTD small phosphatase 1)
- LPGAT1 (lysophosphatidylglycerol acyltransferase 1)
- CTDP1 (CTD phosphatase 1)
- GINS1 (GINS complex subunit 1)
- NPEPL1 (aminopeptidase like 1)
- ATP6V0E1 (ATPase H+ transporting V0 subunit e1)
- SMNDC1 (survival motor neuron domain containing 1)
- HSPA1A (heat shock protein family A (Hsp70) member 1A)
- SPTAN1 (spectrin alpha, non-erythrocytic 1)
- HLA-DMA (major histocompatibility complex, class II, DM alpha)
- C2orf68 (chromosome 2 open reading frame 68)
- EIF1 (eukaryotic translation initiation factor 1)
- ICAM3 (intercellular adhesion molecule 3)
- COCH (cochlin)
- LHX1 (LIM homeobox 1)
- PLEKHH3 (pleckstrin homology, MyTH4 and FERM domain containing H3)
- RBM6 (RNA binding motif protein 6)
- CPA4 (carboxypeptidase A4)
- HLA-DRA (major histocompatibility complex, class II, DR alpha)
- HAUS6 (HAUS augmin like complex subunit 6)
- RREB1 (ras responsive element binding protein 1)
- SYNGR3 (synaptogyrin 3)
- B4GALT7 (beta-1,4-galactosyltransferase 7)
- GM2A (ganglioside GM2 activator)
- PPP1CA (protein phosphatase 1 catalytic subunit alpha)
- COPB2 (coat protein complex I subunit beta 2)
- MAPRE3 (microtubule associated protein RP/EB family member 3)
- SKIC2 (SKI2 subunit of superkiller complex)
- TSLIG2 (tRNA splicing ligase complex subunit 2)
- CLCA1 (chloride channel accessory 1)
- ADAM18 (ADAM metallopeptidase domain 18)
- AKT1 (AKT serine/threonine kinase 1)
